Organism: Homo sapiens
Source: Harmonizome dataset LINCS L1000 CMAP CRISPR Knockout Consensus Signatures
Set type: gene perturbation
Association: gene-gene associations by differential expression of gene A following perturbation of gene B
Measurement: gene expression by L1000 assay

Increased expression (250):
XIC, IFI27, BST2, RTN2, MX1, S100A10, GATA6, LGALS3BP, IFIT1, LAMP5, AREG, IFIT3, TNNT1, PLIN2, IFI44, EGR3, EMX2, WARS1, DHRS2, LY6E, MAMLD1, IFI44L, OAS2, SMAD3, MACF1,
EEF1A2, RNH1, STAT6, IKBKE, IRF7, STK10, LSM5, CKM, AKAP8L, CNPY3, FOSL2, TRIB3, ALCAM, NAV3, STC2, GAB2, TNNC1, RAB21, IL13RA2, UBE2L6, HOXC6, DUSP5, PEG3, UPP1, DOCK10,
LGALS1, RNPS1, WT1, CHEK1, GALC, ISG15, DYNLL1, IRF9, ABLIM1, PDGFC, LGALS3, ADCY7, SLC38A1, CA12, TTN, TNIP1, RGS4, MTA1, VEGFA, TPBG, MX2, TTC39A, OLFML2A, IDS, AMOTL2,
MIR22HG, PLCL2, TAC1, TNNC2, U2AF1, AMIGO2, SCGB2A2, UBR7, NIBAN1, IFI6, MYRF, DNAJA3, MCL1, EXT1, EGR1, CCR7, ALDH7A1, MRPS2, INAVA, QPRT, GTPBP2, SCG5, RIGI, HSPA1A, MEIS2,
SLC7A5, OASL, ATP8A1, OPTN, MYL1, BLTP2, PENK, PEG10, JMJD6, TNNI1, SERPINB2, NBEAL2, CSRP3, SELL, PFKM, GADD45A, LCP1, PIK3CD, IGFBP2, TNFRSF10B, ACTN4, AHNAK, TIMP1, BIN1, KDM6A,
KLHL41, IFI35, RHCG, PLXNB2, PTP4A3, PRKD2, MYL11, MYOT, KLF6, LMCD1, INPP4B, ACTN2, SMG7, CHAC1, PSAP, RRS1, CCNA2, REC8, MAPKAPK2, PLCB1, PLD3, MAN2A1, DIAPH1, MN1, HOXC10,
SEC61A1, RELB, MYOF, MICALL1, MYOZ2, SVIL, ENPP2, WDR26, TMEM131L, PAWR, ASNS, RARA, MYO10, EFHD1, TLE4, LRRN3, CD55, ABHD4, SPRR2B, UBA1, GYPC, DAPK1, SLC3A2, FGFR1, PRMT2IP,
OAS3, RAB11FIP2, IL6R, ATP2B1, CD96, PI4KB, MYL2, ATXN1, H1-0, LYPD1, RCAN1, IL1A, MARCHF8, RRAGD, RBM47, ADAR, TM9SF3, PPP1R15A, PELI1, HERC1, CHGB, EGR2, LSP1, CA11, OAS1,
SH3TC1, ENO3, DDX60, ARMCX3, ZRSR2, SIRT3, MSL1, RORA, NDRG4, CLPX, UBA7, USP3, STAT4, SYT1, HTATIP2, CARHSP1, VDAC1, MED15, SMC1A, NMNAT2, ARID4A, SP110, SERPINB8, ANXA9, TPP1,
CDC20, IER2, KLK5, GPR88, SLC3A1, CLEC2D, DKK2, MARK3, TNNI2, RNF11, PFKP, IER3, DNAJB2, PIK3C2B, RECK, RAB11FIP1, MOAP1, UBR4, ABI2, HELZ, RAD23B, PDZD2, TUFT1, SERPINE1, PI4KA

Decreased expression (249):
RPS4Y1, LTF, GLUL, LYZ, S100A8, PCNA, HMGCS1, KDM5D, RARRES1, MMP7, SLPI, CP, HLA-DQA1, S100A9, A2M, EIF1AY, EIF5A, S100P, CD163, MAOA, C3, MS4A4A, RTN1, FUCA1, MPZL2,
SORBS1, SLC4A4, CXCL9, SPARCL1, S100A2, RGCC, SOD2, CFH, C1R, CHI3L1, STK39, MYH11, TFPI, PRKAR2B, OLFM4, C1QB, S100A4, ADAMDEC1, PLOD2, SERPINF1, STEAP3, ACTG2, GAL, MMP12, SELENOP,
FCER1G, SAT1, CCL18, CD14, MAFB, NPRL2, VSIG4, SDC2, PLN, CFB, PLA2G2A, C1QA, SNAI2, ID1, PLBD1, CCL19, NMU, FOXC1, CSGALNACT1, MXRA5, PLTP, CFD, PDGFRL, UAP1, CAMP,
COPS7A, NRN1, COL1A2, MGP, TMEM230, FADS1, MMP9, TSPAN1, ALOX5, C1S, DEFA4, COL15A1, TMEM176B, F3, CYBB, NPM3, HHEX, ACOT13, KIF20A, FABP4, CPE, NPL, ENOPH1, RNASE6, CPA3,
APOC2, COLEC12, CXADR, CCR1, F5, EFEMP1, DDX3Y, HMGB1, TCIM, SNX5, CLC, IGFBP5, MT1X, ASPN, CNN1, OLFML2B, FGFR3, NNMT, SATB2, SLC1A3, MTUS1, FGL2, PTP4A2, PERP, CYP1B1,
TMT1A, SYBU, EHF, KLF5, ANOS1, HLA-DMB, PIPOX, SQLE, HEBP2, HP, CPS1, ACKR3, SPARC, PLPP3, FZD5, MS4A6A, FCGBP, COL3A1, RNASE1, FBXO21, CTSK, DCN, PIR, GPX2, ITIH2,
BIRC2, SERPINB5, RPL14, HAMP, KDELR3, PRKACB, FCGR2B, COBL, RSRP1, F13A1, IQCK, CYP4F3, LAMA4, HGSNAT, MLF1, HAT1, MARCKSL1, C2, C3AR1, BTBD3, TXNDC9, GRIA2, CDS1, MSR1, NCK1,
GSAP, TMEM176A, CHI3L2, TARDBP, PAPSS1, TIMP4, AK4, SLC16A1, SCD, WFDC2, CSTA, FPR1, FPR3, S100B, TYROBP, SKP2, RGS10, FBLN2, OSBPL1A, CRISP3, ASAP2, WWOX, FCER1A, GALNT12, LZTFL1,
CST1, MNDA, CETN2, PCDH9, LCN2, MT1M, LGR5, RBBP4, CDK2AP1, PDE8B, SORBS2, CCL13, CHPT1, GTPBP8, PSRC1, APIP, USP9Y, SCD5, CTSZ, SNX10, FKBP1B, CEACAM8, AGR2, C1RL, SELENOF,
MARCO, GPM6B, CDK14, CLEC7A, PLCB4, FOXF1, TRIM29, ORM1, SLCO2B1, LEFTY1, ALDH1A1, CST3, CPVL, LYVE1, HSD17B6, PLA2G7, TTTY15, AKR1C2, CEACAM6, TNFAIP6, AQP9, ITIH3, SLC26A2, TGFA

Gene set: FCAR
Fc fragment of IgA receptor. This gene is a member of the immunoglobulin gene superfamily and encodes a receptor for the Fc region of IgA. The receptor is a transmembrane glycoprotein present on the surface of myeloid lineage cells such as neutrophils, monocytes, macrophages, and eosinophils, where it mediates immunologic responses to pathogens. It interacts with IgA-opsonized targets and triggers several immunologic defense processes, including phagocytosis, antibody-dependent cell-mediated cytotoxicity, and stimulation of the release of inflammatory mediators. Multiple alternatively spliced transcript variants encoding different isoforms have been described for this gene. [provided by RefSeq, Jul 2008] (NCBI Entrez Gene Database, 2204)
Link: https://ncbi.nlm.nih.gov/gene/2204
